# linc1582 experiment 147

Organism: Mus musculus
Source: LncRNA2Target, expression changes after lncRNA knockdown or overexpression

Genes that go up (139):
- Or4c103 (olfactory receptor family 4 subfamily C member 103)
- Defb13 (defensin beta 13)
- Slfn10 (schlafen 10)
- Cnbd2 (cyclic nucleotide binding domain containing 2)
- 6230424C14Rik (RIKEN cDNA 6230424C14 gene)
- Gk (glycerol kinase)
- Sult1b1 (sulfotransferase family 1B, member 1)
- Slc35f1 (solute carrier family 35, member F1)
- Filip1l (filamin A interacting protein 1-like)
- Itsn1 (intersectin 1 (SH3 domain protein 1A))
- Art2b (ADP-ribosyltransferase 2b)
- Lsp1 (lymphocyte specific 1)
- Lpp (LIM domain containing preferred translocation partner in lipoma)
- Pcdh17 (protocadherin 17)
- Rtl8c (retrotransposon Gag like 8C)
- Plcxd2 (phosphatidylinositol-specific phospholipase C, X domain containing 2)
- Bltp3a (bridge-like lipid transfer protein family member 3A)
- Tatdn3 (TatD DNase domain containing 3)
- Dock11 (dedicator of cytokinesis 11)
- Epha1 (Eph receptor A1)
- Kpna6 (karyopherin subunit alpha 6)
- Dhx15 (DEAH-box helicase 15)
- Stil (Scl/Tal1 interrupting locus)
- Tagln (transgelin)
- Zfp446 (zinc finger protein 446)
- Kng1 (kininogen 1)
- Chmp3 (charged multivesicular body protein 3)
- Hsf2 (heat shock factor 2)
- Myo3b (myosin IIIB)
- Flna (filamin, alpha)
- Capn2 (calpain 2)
- Slc16a10 (solute carrier family 16 (monocarboxylic acid transporters), member 10)
- Zfyve28 (zinc finger, FYVE domain containing 28)
- Itga5 (integrin alpha 5 (fibronectin receptor alpha))
- Pdlim5 (PDZ and LIM domain 5)
- Trappc8 (trafficking protein particle complex 8)
- Dennd2d (DENN domain containing 2D)
- Dcbld2 (discoidin, CUB and LCCL domain containing 2)
- Zfp961 (zinc finger protein 961)
- Pom121 (nuclear pore membrane protein 121)
- Arf1 (ARF GTPase 1)
- 5530401A14Rik (RIKEN cDNA 5530401A14 gene)
- Tnfrsf11b (tumor necrosis factor receptor superfamily, member 11b (osteoprotegerin))
- Or9s27 (olfactory receptor family 9 subfamily S member 27)
- Mlana (melan-A)
- Wars2 (tryptophanyl tRNA synthetase 2 (mitochondrial))
- Rab38 (RAB38, member RAS oncogene family)
- Vcl (vinculin)
- Slc35a1 (solute carrier family 35 (CMP-sialic acid transporter), member 1)
- Gpd1l (glycerol-3-phosphate dehydrogenase 1-like)
- Sdha (succinate dehydrogenase complex, subunit A, flavoprotein (Fp))
- Gm94 (predicted gene 94)
- Mylk (myosin, light polypeptide kinase)
- Kynu (kynureninase)
- Dock7 (dedicator of cytokinesis 7)
- Gabrg3 (gamma-aminobutyric acid type A receptor, subunit gamma 3)
- Ntn1 (netrin 1)
- Cftr (CF transmembrane conductance regulator)
- Slc60a1 (solute carrier family 60 member 1)
- Tnpo3 (transportin 3)
- Actg1 (actin, gamma, cytoplasmic 1)
- Itgb1 (integrin beta 1 (fibronectin receptor beta))
- Ndufs4 (NADH:ubiquinone oxidoreductase core subunit S4)
- Cyp3a44 (cytochrome P450, family 3, subfamily a, polypeptide 44)
- Tbc1d5 (TBC1 domain family, member 5)
- Ube2d1 (ubiquitin-conjugating enzyme E2D 1)
- Ryr3 (ryanodine receptor 3)
- Cnn1 (calponin 1)
- Tars3 (threonyl-tRNA synthetase 3)
- Il36a (interleukin 36A)
- Suclg2 (succinate-Coenzyme A ligase, GDP-forming, beta subunit)
- Thada (thyroid adenoma associated)
- Cd80 (CD80 antigen)
- Clec3a (C-type lectin domain family 3, member a)
- Foxa3 (forkhead box A3)
- Etv5 (ets variant 5)
- Dnaja3 (DnaJ heat shock protein family (Hsp40) member A3)
- Cdc14a (CDC14 cell division cycle 14A)
- Afp (alpha fetoprotein)
- Mto1 (mitochondrial tRNA translation optimization 1)
- B630019K06Rik (RIKEN cDNA B630019K06 gene)
- Ntn3 (netrin 3)
- Cacul1 (CDK2 associated, cullin domain 1)
- Tmem260 (transmembrane protein 260)
- AU022229 (expressed sequence AU022229)
- Enoph1 (enolase-phosphatase 1)
- Psmd2 (proteasome (prosome, macropain) 26S subunit, non-ATPase, 2)
- Cpne6 (copine VI)
- Elac1 (elaC ribonuclease Z 1)
- Myh11 (myosin, heavy polypeptide 11, smooth muscle)
- Galnt18 (polypeptide N-acetylgalactosaminyltransferase 18)
- Srms (src-related kinase lacking C-terminal regulatory tyrosine and N-terminal myristylation sites)
- Tab2 (TGF-beta activated kinase 1/MAP3K7 binding protein 2)
- Ankrd1 (ankyrin repeat domain 1)
- Dstn (destrin)
- Aadac (arylacetamide deacetylase)
- Gpr153 (G protein-coupled receptor 153)
- Msn (moesin)
- Tafa4 (TAFA chemokine like family member 4)
- Spn (sialophorin)
- Cpxm2 (carboxypeptidase X, M14 family member 2)
- Adcy2 (adenylate cyclase 2)
- Arhgap18 (Rho GTPase activating protein 18)
- Drd3 (dopamine receptor D3)
- Cyp2g1 (cytochrome P450, family 2, subfamily g, polypeptide 1)
- Dlat (dihydrolipoamide S-acetyltransferase)
- Oprk1 (opioid receptor, kappa 1)
- Dock8 (dedicator of cytokinesis 8)
- Il13ra1 (interleukin 13 receptor, alpha 1)
- Has2 (hyaluronan synthase 2)
- Ubqln1 (ubiquilin 1)
- Kars1 (lysyl-tRNA synthetase 1)
- Qsox2 (quiescin Q6 sulfhydryl oxidase 2)
- Kcnj3 (potassium inwardly-rectifying channel, subfamily J, member 3)
- Ripk2 (receptor (TNFRSF)-interacting serine-threonine kinase 2)
- Rflnb (refilin B)
- 2210408I21Rik (RIKEN cDNA 2210408I21 gene)
- Efr3a (EFR3 homolog A)
- AU023762 (expressed sequence AU023762)
- Plin4 (perilipin 4)
- Alox15 (arachidonate 15-lipoxygenase)
- Serpina4-ps1 (serine (or cysteine) peptidase inhibitor, clade A, member 4, pseudogene 1)
- Ctrc (chymotrypsin C)
- Nxf1 (nuclear RNA export factor 1)
- Fbxo41 (F-box protein 41)
- Cyp2w1 (cytochrome P450, family 2, subfamily w, polypeptide 1)
- 4931419H13Rik (RIKEN cDNA 4931419H13 gene)
- Mindy4 (MINDY lysine 48 deubiquitinase 4)
- Gm3230 (predicted gene 3230)
- Tcstv1a (2 cell stage variable group member 1A)
- Lhx9 (LIM homeobox protein 9)
- Gvin3 (GTPase, very large interferon inducible, family member 3)
- Cd79a (CD79A antigen (immunoglobulin-associated alpha))
- Ice1 (interactor of little elongation complex ELL subunit 1)
- Catsperg1 (cation channel sperm associated auxiliary subunit gamma 1)
- Lasp1 (LIM and SH3 protein 1)
- Lrriq1 (leucine-rich repeats and IQ motif containing 1)
- Lmod1 (leiomodin 1 (smooth muscle))
- Ephx4 (epoxide hydrolase 4)

Genes that go down (17):
2300009A05Rik, Abhd8, B230219D22Rik, B2m, Cidea, Epn2, Exosc5, Itgae, Nap1l4, Ndufa3, Rad9a, Rraga, Serp2, Stoml1, Tbx3, Uchl1, Zfp68
